Organism: Homo sapiens
Source: Enrichr library L1000 Kinase and GPCR Perturbations
Set type: genes differentially expressed after knockdown, knockout, mutation or overexpression of the named gene
Resource: https://clue.io/

Up-regulated or higher (300):
DNAH2, HIF3A, MRPS10, PDHX, NCR1, PLA2G2E, GPR37L1, GADD45GIP1, CCPG1, UBXN4, JAG2, ITGB1, LOC389906, PPP2R5E, TMEM8B, ART1, TXNDC15, FGF21, PSMD1, TRPC7, APOOL, NCOA2, DOCK6, DOCK3, NAG18,
MEF2D, AICDA, DESI1, KLHL20, AGFG2, LRRC14, ASPSCR1, GRIN1, ALOX12, LINC00574, HCG9, RNPEPL1, LOC51145, PAPOLB, DMRT1, GPN2, PRR5, ICAM5, PIK3R3, CCKAR, OPRM1, ZW10, RPS15, RPL23AP7, APP,
TBX1, USP29, KRT33B, NPY2R, MTNR1A, ROCK1, SNRNP70, GABRR2, RPA4, MIP, MAGEC3, ARNT, ZNF768, OR3A1, TACR1, TMEM74B, BTRC, IFNW1, TXNIP, ADAM30, KLHL9, GNAT2, MC2R, LOC100272228, TREX1,
FAABTP, HOXA4, SCARF1, KCNB2, MTRF1L, PAX4, KRTAP9-9, WASL, RNF17, KLHL35, DLX4, ABI2, VEZT, TNFRSF1B, TAS2R3, ADAMTS12, SP4, ARHGEF28, CYB561, NEU3, KIAA0408, KSR1, ARHGEF4, RRH, MRPL41,
AGGF1, TP53AIP1, INO80D, DALRD3, C22orf46P, PPP4R2, SYT12, TAGLN, LILRA1, ADCYAP1R1, TRIM66, PPBPP2, FKBP15, GAD2, OR2B2, HLCS, NTNG1, CYP2U1, IFNA6, FBXL14, BPY2, KIR3DS1, DHRS7, LOC100131532, MAP3K20,
SQSTM1, GID4, EPCAM, APC2, CACNG1, ARFGEF2, MZF1, PMS2P3, FIG4, PCDHA5, OR2J3, ITGA8, ADRB1, ZXDB, LIMK1, GPR85, SLC4A5, ADAM10, STAP2, CHAT, CASQ1, TEX13B, CDC42EP4, HECA, TEX41,
CACNG2, FOXN3-AS2, NPDC1, IFNA16, PHKA2, KCNE1, FN3K, DYNC1I2, FUT9, RNPS1, NCLN, FAM106A, LOC647070, TTLL5, ZNF674, ANXA2P1, ZNF292, HR44, MIPEP, CNOT4, PPARD, GRPR, GRIN2A, MMP11, GABRB2,
APOL5, ZER1, MFSD11, KIF26B, PLA2G10, KNL1, CBX2, SPIDR, TRIM5, STK25, GP5, OR1G1, MBD2, DISC1, INTS9, SSBP1, RUNX1T1, TMEM144, SLC35E1, IBA57, FOXH1, KDM6B, ENTREP2, MTNAP1, CRYGA,
ATXN3L, LILRB5, POPDC2, FBLN2, RUSC2, FAF2, KLF17P1, F2RL2, PRKN, SNX1, CYP11B2, IFNA2, ADPRH, MTHFSD, KIR2DL1, CYP21A2, RFX3, CTNNA1, RARS2, KRTAP2-4, CPN2, LOC100505870, UNC5C, DIAPH2-AS1, BAIAP2L2,
HCG4B, CAMKV, SPG21, VPS53, ATXN2, NME6, POU4F3, ST8SIA2, FUBP3, MTMR7, KIR2DS4, CIDEA, EIF3E, CLDN11, CCL1, CRKL, TTYH1, POM121L2, LOC729164, TECPR2, NCDN, WBP4, GUCY1A2, AGAP2, CPLANE2,
PCDHGB6, ULK4, KIR2DL4, CTIF, RGS6, AAGAB, C22orf31, FOXO4, CAV3, RGS14, ZSWIM1, HPD, MAPK4, ZNF391, THPO, KRT12, DRP2, OR12D3, TASL, NDOR1, CALD1, GPR173, TAS2R16, GLRA2, PHF3,
PRMT2IP, FOXL1, GPR68, AVPR1A, ANGPTL8, SEC31B, PRO2964, DOT1L, ZFR, ANGEL1, HRH3, PPP1R37, ADAMTS20, MAGIX, AOC2, CLEC2D, HTR1A, CASP2, TRPC5, ZNF79, MEAK7, GCM2, IFNA21, CCDC177, HTR4

Down-regulated or lower (300):
ABCC6, ABCC8, ABHD8, ACAD10, ACSL6, ACTL6B, ADNP2, AHCTF1, AKAP7, ALG12, ANK1, ANKRD49, ARAP1, ARMC6, ASMT, ASTE1, ATP13A2, ATP2B3, ATP6AP1, ATP8B3, B3GNT1, BABAM2, BNIP1, BORA, BORCS6,
BTN1A1, C11orf58, C14ORF56, C16orf95, C2CD5, C9orf78, CATSPERZ, CCDC59, CD160, CD164, CD28, CD81, CDC6, CDH20, CDK4, CDX2, CERT1, CFAP410, CLSTN1, CMA1, CNBP, CNOT1, COPS5, CORO2A, CPEB3,
CPS1-IT1, CRADD, CRCP, CRTAP, CRYBA1, CRYZ, CSF2RA, CT62, CTPS2, CUZD1, CYCS, CYP2B6, CYP3A43, CYP4A11, DCAF17, DCLRE1C, DCP2, DDO, DEF8, DEPTOR, DHTKD1, DNAJA1, DNAJC22, DNM1, DNM1L,
DOLPP1, DR1, DYRK2, ECD, EHD1, EIF4EBP1, EMP2, EPB41, EPB41L1, EPN1, ERCC3, ESRRG, FAM163A, FAM168A, FAM66D, FANCA, FBRS, FGF23, FLT3LG, FNBP4, FOXN2, FOXRED2, FRMD8, FUT5, FZR1,
GATAD1, GEMIN2, GFI1B, GFM1, GLB1L, GLE1, GLG1, GLUD1, GMIP, GNAS, GNB5, GNG12, GNPAT, GPC4, GRK6, GRTP1, H2AC14, H3C3, HADHA, HCG26, HCP5, HDGF, HEG1, HGC6.3, HK1,
HLA-DQB1, HNF1A, HOXD12, HSPA14, HTR1D, IFT25, IFT52, IGHG1, IL21R, ILKAP, INTS5, IP6K1, IRGC, ITGB3BP, IVD, KATNB1, KRI1, KRT83, KRT85, LDHAL6B, LDHC, LINC00339, LLGL1, LOC100507284, LRAT,
LRP10, LRRTM4, LSM3, LSM7, MAP3K9, MAP4K2, MAPK1IP1L, MARCO, MCF2L2, MCM10, MCM6, MKRN2, MLF2, MLYCD, MNAT1, MSX2, MYH15, MYL10, MYO19, NBL1, NCAPH, NDUFAF5, NEMP1, NR2C1, NR3C1,
NUBPL, NUCB2, NUDT6, NUFIP1, NUP160, NUP210, OR3A2, P2RY6, PCDHA2, PCIF1, PELP1, PIAS2, PIGH, PIK3R4, PLA2G3, POLE, POLR3E, POLR3F, POU6F1, PPP1R3D, PPP2R3C, PRKAA2, PRPS1L1, PRR14, PRSS22,
PSD, PSMB1, PTDSS1, PYCR3, RAD9A, RALB, RASSF1, RBM15, RCE1, RECQL4, RFC4, RITA1, RND3, RNF123, RNF138, RNFT2, ROR1, RPA2, RPAIN, RPE65, RPL39L, RPS6KA1, S100A5, SBNO2, SCAF8,
SCMH1, SCT, SDF4, SEPTIN7, SETD4, SFI1, SFMBT1, SH3BP1, SIPA1, SKP2, SLC11A2, SLC19A4P, SLC22A6, SLC24A1, SLC35D2, SLC36A1, SLC9D1, SMC2, SMG5, SNRNP200, SNRNP27, SNTB2, SPATA6, SPTB, SRD5A1,
SSX3, STAG1, STAG3L4, STK24, STRN, STUB1, STX2, SUOX, SYCP2, TBC1D15, TBPL1, TBX6, TCHH, TCL6, THOP1, TMBIM4, TMEM100, TMX1, TOM1, TOP3A, TOP6BL, TP53BP2, TRDMT1, TRIP12, TSC22D2,
TSPAN4, TWF2, TXNDC9, TYRO3, UBE2O, UCHL5, UCP3, UFSP2, URB2, USP19, USPL1, WHR1, WRAP53, YJU2, ZC3HAV1, ZCWPW1, ZDHHC14, ZDHHC18, ZFY, ZNF197, ZNF257, ZNF639, ZNF671, ZWINT, ZZZ3

Gene set: GPR111 knockdown 96h A375
